Organism: Homo sapiens
Source: Harmonizome dataset CM4AI KOLF21J CRISPRi Gene Perturbation Atlas
Set type: gene perturbation
Association: gene-gene perturbation associations by differential expression of gene A following perturbation of gene B
Measurement: gene expression by RNA-seq

Increased expression (268):
SACK1A, CEP295NL, TCHHL1, SCNN1G, GRIA2, ASPG, SLC23A3, C11orf86, SLC39A4, SLC9C2, ABCG4, GUCY2F, HSD3B7, KCNJ9, FOXR1, TMEM176A, NXPH3, HGD, TMEM151A, OSGIN1, ERN2, NOD2, IL5RA, CLEC19A, C8orf48,
HBA1, PTGER1, TDRD6, NLRP10, ATP1A4, OVCH2, SP6, HES2, TDO2, SPAG6, SPAG8, LEP, FGF9, PRSS21, GPR78, SPHK1, HLA-DPA1, RAC2, GLIS1, CPB2, CRIP2, DRGX, SPINK14, MISP, LRRC61,
NCCRP1, ATOH7, POLRMT, BMP2, SOST, COLEC10, SPMAP1, LTB4R2, FMO1, SLC2A7, TPRG1L, WDR64, PROZ, SLC22A1, ASIC4, BARX1, SLC12A9, TBX6, GRAMD1B, PCDHGA9, FAAP24, CIMIP7, ADAMTSL4-AS2, REELD1, C17orf113,
CIBAR2, H2BW2, FNDC11, SOFU1, H2BC3, JAML, GUCY1A1, TBX3, ESR1, TLR4, CD300LG, LIPJ, SOX21, SCARA5, SLC22A14, P2RY6, SAXO3, TMPRSS11A, CST11, CARD14, CHRNG, FOXD1, CACNA1G, PCDHB10, TLR7,
ZIC4, TMEM235, CBLN3, CD79B, MAL, VSX2, AMBP, TRIM60, CLDN5, COX6B2, SKIDA1, BATF2, LCNL1, C6orf163, GSTT2B, GRK7, AQP7, ANKRD60, REST, SULT2A1, SH2D4B, EMP1, BAHCC1, DNAH10, OXGR1,
RBMXL3, KMO, OR1B1, CMTM5, FRZB, ITGBL1, MYF6, KCNK2, RSAD2, BRDT, HAMP, INHA, MUC16, TEKT5, HPCA, TSPAN19, KCNA2, KCNA7, DDI1, ABI3, ETV3L, ZPBP, PSMB9, GOLGA8N, NR1D1,
SLC25A34, BCL2L15, HSD11B1, STAB1, RELN, SLCO2B1, CTXN2, PLCL1, COL9A2, SIGLEC11, PRPH2, PYGO1, IP6K3, TMEM31, PHACTR3, KCNH3, GLB1L, MMP3, ASCL5, FGF18, GLT6D1, CYP2C19, ASCL2, TMEM86A, MEIOB,
SOX30, OPTC, ABCD2, LAMP3, ANXA9, PADI1, POTEJ, DBX2, PSMA8, CD38, DBH, MLC1, APOA1, IFI16, SCN3B, CMPK2, MC5R, SLC25A12, TRMT10A, ZNF883, PDGFB, PEX11B, ZNF470, RPL36, NINJ1,
NPHS1, NEU3, COL5A3, CDH4, HNRNPD, MAP3K6, SNAI3, HLA-DMB, EPHA10, DIO1, PPIL1, CCNT1, ZBTB7B, ABCG1, ST6GALNAC5, HABP4, CENPH, UQCRC1, ATP5PO, FRMD6, OGG1, ABHD17A, ITM2A, EML6, IDI1,
UPF2, ALDH1L1, RHOV, CLCN3, NARS1, MTARC1, C1R, P2RX3, ARHGAP24, CAAP1, SDHAF4, EXOG, RNF8, INTS5, CAPZB, ITGB3BP, CDC27, YME1L1, WNK2, TTC39B, KRABD5, DLG1, MRPL14, YWHAZ, HNRNPA1,
HELZ2, ABCC8, AR, FLNA, HACL2, CBY1, FAM120A, RSPH3, DCLRE1C, MYO5A, FYN, TMC5, SUB1, CNOT6, GDAP2, DNAH7, RAD51, SLC25A1

Decreased expression (134):
ZNF324, TICAM1, ADM5, TACSTD2, ZFP3, PCDHGB7, PPM1E, SAMD15, MYO3B, NLRC4, HDAC11, SPTLC1, COL6A6, PCDHB16, SERF1B, B3GNT4, IL17RE, BTN3A3, TMC4, TSSK6, ELAVL3, DGKQ, TNFSF13B, CA9, DCLK3,
CNTN3, CDK20, MAT1A, BEND5, OTOG, MISP3, EOLA1, SPATA17, ANO3, SERPINB4, PLA2G2C, CFAP100, ADAM8, SCD5, P2RY11, RHBDL1, HSH2D, TBC1D17, RBMS3, RESF1, SUSD1, FILIP1, LEAP2, PPP1R17, CCDC196,
VAMP1, CIDEB, RBKS, OTULIN, PAQR8, PAXBP1, ALPK1, CCT6A, ZNF276, RPA2, SNX14, LOC728743, PIGQ, CACNA1B, PRR19, GFUS, ACTN2, CEP63, GPI, PSPC1, SLC12A8, PLCD3, GTF2H2, MLXIP, COIL,
NBPF10, GPR180, PDZRN3, IDH1, SF3A1, MOGAT1, MOK, DOLPP1, SPINK5, CCHCR1, NOVA2, CENPVL3, ADCY2, UTP6, IL18, ZNF408, RGS16, RPAP2, PACSIN2, NHSL2, RIOK1, SSH2, TSPAN6, EHHADH, MEGF9,
SNRNP27, AMDHD2, P2RY14, HMOX2, HENMT1, SOCS6, COX15, UFL1, CHUK, CCDC3, C1orf50, CDC73, ZNF771, MVB12B, EPHA7, RPRML, PRKCB, SF3B3, COX5A, SOCS2, CCDC102B, BRCC3, ACAD8, HOOK2, DCLRE1A,
SLC2A6, P3H1, RND3, STX5, RPRD1B, IDH3G, SEMA6A, KLHL28, KIF22

Gene set: SYT2
synaptotagmin II. This gene encodes a synaptic vesicle membrane protein. The encoded protein is thought to function as a calcium sensor in vesicular trafficking and exocytosis. Mutations in this gene are associated with myasthenic syndrome, presynaptic, congenital, with or without motor neuropathy. Alternative splicing results in multiple transcript variants. [provided by RefSeq, Oct 2014] (NCBI Entrez Gene Database, 127833)
